CRCGN014_HEPG2_3H:J11
Homo sapiens, Harmonizome dataset Carcinogenome Chemical Perturbation Carcinogenicity Signatures

UnTrt perturbation at 3 h in HEPG2 (Carcinogenome)

Set type: small molecule perturbation
Association: gene-small molecule perturbation associations by differential expression of gene following small molecule perturbation
Measurement: gene expression by L1000 assay

Increased expression (20):
- CHMP6 (charged multivesicular body protein 6)
- NUDT9 (nudix hydrolase 9)
- TIAM1 (TIAM Rac1 associated GEF 1)
- HERC6 (HECT and RLD domain containing E3 ubiquitin protein ligase family member 6)
- DIPK1A (divergent protein kinase domain 1A)
- CLPX (caseinolytic mitochondrial matrix peptidase chaperone subunit X)
- PPARG (peroxisome proliferator activated receptor gamma)
- MYLK (myosin light chain kinase)
- NOSIP (nitric oxide synthase interacting protein)
- ANO1 (anoctamin 1)
- HOXA10 (homeobox A10)
- TPD52L2 (TPD52 like 2)
- IKBKE (inhibitor of nuclear factor kappa B kinase subunit epsilon)
- RRS1 (regulator of ribosome synthesis 1)
- SAA2 (serum amyloid A2)
- SDHD (succinate dehydrogenase complex subunit D)
- TBXA2R (thromboxane A2 receptor)
- RBKS (ribokinase)
- GGT5 (gamma-glutamyltransferase 5)
- MRPS22 (mitochondrial ribosomal protein S22)

Decreased expression (17):
CCNB2 IARS2 DNAJA3 SUPV3L1 CNDP2 KDM3A TLCD3A CDC20 DNM1L CASP7 CSK FGFR4 SOAT2 DYNC1LI1 STN1 SEC24C ELOVL4
